# ERBB4 knockdown 96h HCC515

Organism: Homo sapiens
Source: Enrichr library L1000 Kinase and GPCR Perturbations
Set type: genes differentially expressed after knockdown, knockout, mutation or overexpression of the named gene
Resource: https://clue.io/

Up-regulated or higher (300):
A4GALT, AANAT, ABCB4, ABCF2, ABL2, ACOX1, ACSL3, ADAM22, ADGRE1, ADM2, ADRB2, AFF4, ALDOC, ALG8, ANGPTL8, ANKMY2, ANKRD26, AQP3, ARFGAP1, ARHGAP24, ARK2N, ARRB1, ASAP2, ASB7, ATXN2,
AVPR1A, AVPR1B, B3GAT1, BFSP2, BPY2, C14orf93, C5, CABP5, CACNB2, CANT1, CAPN10, CARTPT, CBY1, CCNG2, CCT6B, CDC14A, CDH4, CDIP1, CDKN2A-AS1, CELF1, CETP, CFAP46, CIB2, CLOCK, CLUH,
CNOT3, CORIN, CPLANE2, CRHR1, CRK, CRYGA, CRYM, CSN1S1, CUX1, CYP4F2, CYTH3, DDR1, DHRS11, DISC1, DKFZP434A062, DNAH2, DNAH7, DNAJC4, DNASE1L2, DRICH1, DTX2P1-UPK3BP1-PMS2P11, DUSP21, DVL2, DYNC1I1, EEF1AKMT2,
EFNA2, ENSA, EPHA1, EPN1, ERN1, ESR2, EVPL, EXTL1, F2, FBXL12, FBXO40, FGF12, FGF16, FGFBP1, FLII, FOXI1, FOXN1, FRMD4B, GABRR1, GALNS, GALNT7, GARNL3, GFM1, GJA9, GLI2,
GLP1R, GNAT3, GPR135, GPR173, GPR3, GSTM1, GTF2I, GTPBP4, GUCY2D, H2AC4, H2AX, HCG4, HIPK3, HLCS, HMGCS1, HOXB1, HOXB5, HOXB8, HP, HSD17B3, IER2, IKZF4, IL19, IL5, IL9R,
INCENP, INO80D, IQCK, KAT2A, KCNB2, KCNC3, KCNK15, KIFC3, KIR2DL2, KLHL11, KMT2D, KRT19P2, KRT34, KRTAP4-7, KRTAP5-8, LAGE3, LALBA, LCMT2, LGALSL, LIG3, LIMD2, LINC00328, LIPA, LMTK2, LMX1B,
LOC100131532, LOC100505870, LOC100506571, LOC92249, LRRC32, LRRC37A3, LUZP1, MAGEB4, MAL, MAP4, MAPK14, MAPK7, MASP1, MED18, METTL2B, MFGE8, MFSD6, MGAT5, MLLT1, MLLT10, MOB4, MPP2, MRTFA, MTCH2, MYCN,
NCK2, NDC1, NDUFA5, NECAB3, NEU2, NIPBL, NMUR1, NOCT, NOD1, NOL10, NPDC1, NTN1, NYX, OMP, OSBPL2, PAPSS1, PCDHGA11, PCM1, PDE6H, PDPR, PGCKA1, PI15, PIGN, PIGP, PILRB,
PIN1P1, PKIG, PLA2G2E, PLAT, PLD1, POLM, POLR2A, POLR2J2, PON1, POU2F1, POU2F2, PPAT, PPP1R3D, PPP1R7, PPP2R1A, PPT2, PPY2P, PRDM13, PRDM8, PRDX6, PROP1, PROZ, PRR3, PRSS1, RAB28,
RAB40AL, RAB6B, RAVER2, RBBP6, RBMS2, RGS12, RHBDD3, RNASEL, RPL19, S100A2, SACK1E, SAMD4B, SATB1, SATB2, SCAI, SCARA3, SCG2, SCN10A, SCRIB, SCRT1, SEC14L3, SEL1L, SEPTIN11, SH2B1, SIRT3,
SLC22A7, SLC25A42, SLC35F5, SLC4A8, SMG6, SMIM8, SMYD2, SNAP25, SNAPC3, SPAST, SPPL2B, SPTLC2, SRC, SREBF2, STEAP4, TAF6, TAS2R14, TBX2, TEDC2, TEX13B, TGFBR1, TLX2, TM9SF4, TNPO3, TPD52,
TRAF4, TRGV5, TRIM15, TSLIG2, TTI1, UBQLN4, ULBP1, ULK2, UPF1, VN1R1, VPS26C, VPS39, WAC, ZBTB7B, ZNF205-AS1, ZNF221, ZNF268, ZNF280B, ZNF606, ZNF638, ZNF780B, ZNF81, ZNF821, ZNF839, ZSWIM1

Down-regulated or lower (300):
ABCD2 ACHE ACRV1 ACSM3 ACVR1B ADAM18 ADAM20 ADAM23 ADAMTS12 ADAMTS8 ADCY10 ADRA1A ADRB1 AGPAT4 AKAP8 AMPD3 ANKS1B APOF ATXN1 AZI2 BAZ2A BCAR3 BCAS2 BEAN1 BOK
BPESC1 BTN2A1 C1D C1orf21 C2orf68 CAPN11 CARM1 CASP7 CCDC22 CCDC85B CCZ1 CD6 CD80 CDC25B CDC34 CDHR1 CDSN CDX2 CEBPA CERNA1 CHM CHMP6 CIAPIN1 CLCA3P CLCN3
CLN8 CMKLR1 CMKLR2 CNDP2 CNGB3 CNOT4 COL13A1 COL14A1 COPS8 CPAP CRBN CREBBP CRYBB2P1 CSRP1 CTSO CXCR4 CYP26A1 CYP2C19 DAPP1 DCX DDX47 DDX52 DKFZP434C153 DNA2 DNAJB14
DNAJC8 DNASE1L1 DPYS DSG2 DSTNP2 DUSP4 EIF3L EMILIN1 ENG EPHA5 ERC2 ESR1 EVX1 EXOSC8 EYA3 FAM131A FAM224A FAM234B FBP2 FBXO24 FEM1C FGR FLI1 FMO6P FOXF2
FOXM1 FSCN2 GALNT11 GAP43 GCM2 GDAP1L1 GFOD2 GPC4 GPR31 GRIK4 GRIN2B HGFAC HOXA2 HR44 ICAM1 IER3 IFNA1 IFNA16 IFNA5 IGH IGHMBP2 IL20RA IL36A INTS6 ITGA5
KALRN KCNV1 KIF18B KIF20B KIF21B KLF10 KLHL20 KLRF1 KPLCE KRT31 KRT32 KRTAP1-3 KRTAP9-9 LDB2 LDHAL6B LGALS9 LILRB1 LILRB2 LILRB3 LILRP2 LINC00837 LIPF LOC100294145 LOC145678 LOC1720
LOC57399 LOC646934 LOC729799 LOC730227 LRRC23 LRRC3 LY9 LY96 MAP1B MATN1 MED8 METTL13 MMP27 MOB1A MRPL20 MT4 MTMR1 MTMR6 MTNR1B MUSK MYF6 MYL10 MYL6B MYO5A MYOZ1
N4BP2L1 NACA2 NDEL1 NDUFA9 NOL6 NOP16 NPAS1 NSFL1C NSG2 NT5E NTSR1 NUP214 NUP50 OGFR OR12D3 OR2F2 OR2H2 PAQR5 PCDH11X PCDHA2 PCDHA9 PCDHGB6 PCSK2 PDE10A PDE7B
PGAP1 PGK1 PHF24 PI4K2A PIAS1 PICALM PIK3C2G PLA2R1 PLEK PMF1 PMFBP1 PNLIPRP2 PNPO POU6F1 PPFIA3 PPM1B PPP2CB PQBP1 PRKAR2A PRLR PRPF4 PRR4 PRRG2 PSMC1 PTGIS
PTPN14 PTPN22 RABL6 RAD21L1 RANBP10 RASA3 RGR RNF41 RORC RPL13 RPL17 RPL29 RPL7 RPS13 RPS23 RRH RUFY2 SBNO1 SDHB SEMG2 SLC16A10 SLC17A2 SLC22A1 SLC25A31 SLC26A10P
SLC4A7 SLC5A4 SLC6A5 SLC9A1 SOCS3 SP3P SPART SPICE1 SPRY4 SRPRA SUPT3H SUSD5 SYNJ2 SZRD1 TAAR3P TACC1 TBC1D15 TBCE TBX4 TFEB TFIP11 TH TIPRL TM2D1 TMC7
TMEM238L TNFRSF10D TNP2 TPM3 TRAF3IP3 TRD TSFM UCHL5 UNC93A USP19 USP29 USP9Y VENTXP1 VGLL4 VHL VPS4A WHRN XIAP YAP1 ZBTB7C ZNF157 ZNF175 ZNF180 ZNF41 ZNF80
